Gene set: CAMKK2 knockdown 96h HCC515
Species: Homo sapiens
Database: Enrichr library L1000 Kinase and GPCR Perturbations
Set type: genes differentially expressed after knockdown, knockout, mutation or overexpression of the named gene
Resource: https://clue.io/

Up-regulated or higher (300):
TULP1, PIAS4, ARSL, TCF4, INTS7, RPL19, FOXB1, BCKDK, COPZ1, FBXW4P1, PCDH11X, GAREM1, CLN3, ZNF839, FBXL15, GTF2IRD1, NKG7, ZFR, EXTL3, LRPPRC, CLEC4E, ZNF480, H1-10, GPR18, PLSCR4,
CD101, POU3F4, CLPP, TBKBP1, ABCC6, OLFML3, CHIA, FRY, STX2, CES1, PARM1, USP29, PRKAA1, MIOS, TRGV5, TTC3, GPR27, AKR1C4, SYT5, PPP1R7, TPR, GID4, AMH, RPS14, ZNF471,
TUBA1B, CCDC88C, FAIM2, MED13L, TAF1B, TCF21, PMCHL1, NEUROD2, IGSF6, MED18, UBXN8, CEP295, SEC22A, RGS3, CTTN, SYNE2, PTPRJ, TULP2, EIF1, IFT54, P4HB, TRIM3, OGG1, PPARA, ATP6AP1,
TMUB2, BORCS6, APOBEC3G, DLG3, LCOR, DCAF17, VPS13C, RPL5, KCNAB2, SNX3, IL17A, LMTK1, PLEK, MS4A2, MYCNOS, PER3, NDUFS7, RAB40AL, HCRT, PCDHA2, NPY4R, SNRPA, HNRNPUL1, CRISP1, TSPAN9,
PRPF3, GNA11, MOGS, TNFAIP2, RRAS, PTTG2, CNOT4, RARS2, IFNA16, TLR3, MRPL33, NAG18, EEF1AKMT3, LAMP2, TRMT2B, NDE1, MARS1, AXIN1, ELOA2, AZGP1P1, LILRA1, INTS14, BHMT, MFAP1, DYNC2H1,
DIAPH2-AS1, RPL23A, AOAH, PNN, DIAPH1, ITIH5, IQSEC3, IGKV1-5, CCDC7, MDH2, NIPSNAP2, TAF7, BCL7C, APBB1IP, CXCL11, DUSP8, LAP3, SHARPIN, ARHGEF38, ONECUT1, QTRT1, RAX, TRIM28, RPS6KA4, FBXL18,
SERPINB13, GABRD, KIR3DL1, MTMR14, POT1, AKAP4, ROGDI, PABPN1, KIAA1654, MYH4, DNAAF8, SLC1A7, CYP51A1, ZIC4, GRIP1, FFAR2, PROC, LOC100134713, LOC100131298, ZXDB, LBX1, NPDC1, DYNLT3, MAGI2, ZNF81,
GPR87, PRCC, KHDRBS1, GSTCD, KRT19P2, OXT, TNKS, ZNF576, MYO15A, RARRES2, PMCH, FBXO40, LINC00588, TUT4, GLI2, RNF220, L2HGDH, SKP1, TSC22D3, RNF40, ATP5F1A, ELAC1, MC3R, GZMB, CDR2,
INSL3, SPI1, GTPBP10, TUBGCP3, PDC, EEF1A1, EPB41L1, LOC644450, TRIM52, HCAR3, HNF4G, MYO15B, UBOX5, ADAM22, AURKA, SP2, SLC25A31, SMCP, RAC2, SAMD14, MRPL4, GPLD1, DLC1, DDO, NF1,
MSX2, CYP2B6, SOCS2, ATRNL1, SLC26A10P, TAS2R4, MORF4L1, SLC34A2, ELF1, PSME3IP1, DCAF10, CCDC15, PLA2R1, HDGF, TFEC, RPRM, MTAP, RUNX2, GAS1, KIF14, HOXC13, PFN2, PPARD, ST3GAL4, SLC13A1,
VWF, ABCF2, RAB11FIP5, CRACDL, MED24, ZNF232, TBX2, ARAF, IPO7, PKDREJ, TUBB7P, RAD21L1, MS4A6A, ATP6V0B, APOB, TLCD3A, LPAR2, HSPB1, LILRB2, FOXL1, STIMATE, ACRV1, TEX13A, FGFBP1, ATP2B3,
COL4A4, SHMT2, MFSD11, DNAJA3, HRH4, EGF, CNTLN, LIMK2, CPSF1, ERC1, SMAD4, POGLUT2, KCND3, HIKESHI, SERPINF1, PRB3, SOCS3, RYBP, DLAT, IL19, MTNR1A, WDR45B, NR2E3, ABCD2, RGS7

Down-regulated or lower (300):
TRAIP, TRPC3, ST20, DCHS2, LOXL2, OSBPL7, GPR132, DLEC1, CHRNB3, SARDH, LAMA1, WTAP, CEMIP2, NPAP1, RASL10A, RAB11B, DESI2, GRK1, CYBRD1, RPL32, TNNI3K, DNAJB12, INPP5B, TSSK1B, ZNF208,
HSPA1L, SAGE1, PKNOX2, DDHD2, EEF1AKMT2, ANGEL2, SAP30L-AS1, CC2D1A, WFDC8, ZNF493, KIF25-AS1, SEMA4G, ST8SIA3, PRAF2, RALGAPA1, SHH, CDC14A, GATA1, WNT1, RASSF8, TMEM238L, CACNG1, PRDM5, PATZ1, PPIEL,
LOC730101, ADSS2, RDH8, H2AC4, RPL7A, FCN2, ACOT11, ERC2-IT1, RTCA, CAD, PPP3CA, CNGB3, METTL5, SCN5A, EDAR, DSCAM, PHAF1, UNC93A, STX1A, ACADS, PPFIA1, C11ORF48, MTSS2, AKIRIN2-AS1, TAB2,
RPL13A, NPBWR2, LLPH, BCAT2, CCT8L2, FAM182B, NCAM2, NPIPB3, ERP44, SRC, GRIA3, BMPR2, GTF3C3, HS3ST3B1, FAM215A, GRIK4, IGHA1, SDC4, FANCC, LENEP, THAP3, DYM, PEX7, ABHD6, PTK6,
PIK3R4, WNT3, HOXB8, RPL23, ATP5F1C, TEX10, CCDC121, TDRD12, MUSK, SMYD3, FAM186A, PCDHA5, OGA, MTA2, ARID3A, PIGC, TFF2, DDX43, LEF1, UBE2A, KDM1A, GUK1, CCT6A, DBNDD1, MKRN3,
IL9R, CDK20, AJAP1, GNL3L, GPATCH4, BAG2, TCEAL2, HGH1, MMP16, IER3, MTMR9, PIK3R3, RNF126P1, CHORDC1, RER1, PGAM1, GALR1, MYO7B, ERCC6L, TTF1, ASRGL1, SCAMP3, DUSP6, SULT1C2, PLOD2,
COA3, H4C1, PSMA3, TUBA4B, IPPK, FBXO34, RPL7, AVP, OR3A2, PPEF2, GPR137, TACC1, ZNF143, RHOC, CACNA1E, ZNF484, KIR3DX1, MPL, PCDHGA11, NRF1, LOC729799, NR2F6, TACR1, C9ORF38, C1QTNF3,
RAI1, MYO1B, SLC22A1, COL6A2, APC2, ABCC3, BECN1, ESRRB, RIPK2, RPL3L, PTPN22, RPL36A, PSMB2, PHF3, SCAPER, JMJD1C, SOX2, UPF3A, LOC100128640, NENF, MAP3K8, NRG1, H1-1, BRD3OS, PHLDA2,
KLK15, SDC1, HNRNPK, TRAK2, POP1, FOXE3, SIRT4, BFSP2, USP2, CACTIN, UTP11, UTP25, BMP8A, GFRA3, ZNF611, CLK3, LRRC3, KRT31, EXOC6B, PDE3B, FZD9, KCNJ10, SAXO6, PACS1, DNAJC16,
MVD, RWDD2A, FLT4, SPACA1, MTFR1, CPT1A, SLIT1, PSPN, SYNGR2, LOC440434, CFAP298, PTPRT, GRM8, MAP2K1, UBC, FSCN3, ZNF3, FHL2, UBXN4, DRD4, BAZ2B, HTR7, HHLA2, GHSR, ARL4C,
ABTB2, YPEL1, OPRL1, TTLL5, PLA2G3, SEC14L4, GLRA2, SEPHS1, DSCC1, BCHE, ADAMTS9, PACC1, OBSCN, ZNF696, C11orf58, AGRP, RPL28, RPS4X, HAT1, TCL6, GNAQ, PASK, PSEN1, NTN1, DPYSL4,
MYH15, MAMLD1, ABCC9, PCIF1, SKIL, RNF8, SYDE1, SAMD4A, NRP2, NPHP4, OR10C1, CCDC134, CNKSR2, SH3GL2, DDB1, RXFP3, HTR4, PLA2G10, PXDN, BAD, MCUB, SOX14, PITX2, PHKA1, CHRNA3
